Organism: Homo sapiens
Source: Enrichr library LINCS L1000 Chem Pert
Set type: genes differentially expressed after treatment with a drug or compound
Resource: https://clue.io/

Up-regulated or higher (46):
- AKIRIN2-AS1
- AKR1A1 (aldo-keto reductase family 1 member A1)
- ANK1 (ankyrin 1)
- ARSD (arylsulfatase D)
- CDC16 (cell division cycle 16)
- CEP104 (centrosomal protein 104)
- COPS7B (COP9 signalosome subunit 7B)
- CTNNAL1 (catenin alpha like 1)
- CYP2R1 (cytochrome P450 family 2 subfamily R member 1)
- DICER1 (dicer 1, ribonuclease III)
- DTNA (dystrobrevin alpha)
- FBXO9 (F-box protein 9)
- GAPDH (glyceraldehyde-3-phosphate dehydrogenase)
- HAVCR1 (hepatitis A virus cellular receptor 1)
- HNRNPA3 (heterogeneous nuclear ribonucleoprotein A3)
- ID4 (inhibitor of DNA binding 4)
- IGHM (immunoglobulin heavy constant mu)
- IREB2 (iron responsive element binding protein 2)
- ITGB5 (integrin subunit beta 5)
- KBTBD2 (kelch repeat and BTB domain containing 2)
- KCNQ2 (potassium voltage-gated channel subfamily Q member 2)
- KDM4A (lysine demethylase 4A)
- KLF9 (KLF transcription factor 9)
- KLHL26 (kelch like family member 26)
- LIN7A (lin-7 cell polarity scaffold A)
- MAP2K2 (mitogen-activated protein kinase kinase 2)
- MAPRE3 (microtubule associated protein RP/EB family member 3)
- MEIS3P1 (Meis homeobox 3 pseudogene 1)
- MPP3 (MAGUK p55 scaffold protein 3)
- MT1G (metallothionein 1G)
- MVB12B (multivesicular body subunit 12B)
- NBR1 (NBR1 autophagy cargo receptor)
- NCR3 (natural cytotoxicity triggering receptor 3)
- NOX4 (NADPH oxidase 4)
- NRIP3 (nuclear receptor interacting protein 3)
- NTRK2 (neurotrophic receptor tyrosine kinase 2)
- NVL (nuclear VCP like)
- PGAM1 (phosphoglycerate mutase 1)
- PPFIBP2 (PPFIB scaffold protein 2)
- PPIA (peptidylprolyl isomerase A)
- PRR14 (proline rich 14)
- PSMD10 (proteasome 26S subunit, non-ATPase 10)
- RB1 (RB transcriptional corepressor 1)
- TAF4 (TATA-box binding protein associated factor 4)
- TM9SF1 (transmembrane 9 superfamily member 1)
- WDR7 (WD repeat domain 7)

Down-regulated or lower (34):
ABCA2 CYP1A1 ATXN7L1 USP14 CSPG4 FEV PLXNA1 CIB2 RPP38 BCR TMCO1 APOC4 NALF2 DYNC2LI1 MMP1 DSP GULP1 TRIM13 PPP2R5D ASGR2 YJU2 ELAVL4 ARRB2 TLE1 HCG4
CEACAM5 CAPRIN2 HADHB ELK4 CHRNG RPL18 ASAP3 CENPM BBIP1

Gene list: CPC016 ASC 24H-apoptosis activator 2-10.0
